Organism: Mus musculus
Source: Enrichr library RummaGEO DrugPerturbations 2025
Set type: genes differentially expressed after treatment with a drug or compound
Resource: https://rummageo.com/

Up-regulated or higher (188):
Akt2, Txlnb, Asb14, Cib3, Creg1, Inmt, Ttll1, Dynll2, Ints10, Tob1, Nrdc, Hcn4, Isoc1, Kif21a, Stom, Pink1, Iars2, Ift81, Ttc38, Slc25a13, Lsm14b, Calcoco1, Gadd45a, Fgf13, En2,
Adrb1, Pkd2l2, Rps27a, Tmem268, Rai2, Eef1a2, Tmc7, Thra, Blcap, Rorc, Reep5, Phf1, ZNF23, Prox1, Mcur1, Prkab1, Cbln1, Pde1c, Lpin1, Rasd2, Dym, Rragd, Fgf1, Nampt, Gnmt,
Daam1, Smoc1, Atf7ip, Lysmd4, Aldh4a1, Npr3, Tmem150c, Top1mt, Kcnv2, Nr3c2, Arl2, Cmya5, Mmab, Zbtb18, Ppp5c, Pank1, Nipsnap2, Kcnh8, Pex10, Myo5c, Ecpas, Hbs1l, L2hgdh, Xpo7, Catsperb,
Tmem205, Smim19, Dnajb9, Mylk3, Lmtk3, Cngb3, B4gat1, Hmga1, Cpeb3, Mtus2, P2ry1, Gde1, Hdac11, Clcn1, Epha4, Actr3b, Optn, Chmp7, Aldob, Dhrs11, Sowaha, Map3k5, Pah, Tmem252, Epm2a,
Colq, Mtg2, Pcsk4, Vldlr, Slc11a2, Pm20d1, Osbpl2, Rgs2, Slc22a5, Rdm1, Wbp1, Map10, Bcl7b, Aldh5a1, Il15, Hdlbp, Rmnd5a, Cbx7, Adi1, Mitf, Fktn, Idh3g, Dnajb12, Mov10l1, Sec31b,
Akap7, Gramd1b, Tcea3, Msh2, Cyp26b1, Gdf7, Mrps26, Jade1, Abca12, Ubl7, Dnajc25, Kbtbd13, Rilpl1, Rfk, Ky, Baiap2l1, Mlh3, Mpped2, Slc5a6, Lamtor1, Camk2a, Khk, Asb4, Rbfox1, Slc25a38,
Irx2, Adra1d, Ghrl, Tgfbrap1, Ak4, Plpbp, Klf15, Samd13, Ppp1r14c, Rab21, Taf1a, Fn3k, Mreg, Cacfd1, Fxr2, Meis1, Acy3, Mfsd8, Rab12, Tcp11l2, Gpr137, Bckdha, Rufy1, Ybey, Ldhd,
Lonrf2, Asb15, Oxsr1, Clasp2, Crebl2, Rpap1, Zfp536, Drosha, Oga, Sost, Fah, Zfp346, Lyrm9

Down-regulated or lower (492):
Abcc3, Abcg1, Abhd16b, Acsl5, Actn4, Actr3, Adam10, Adam12, Adam15, Adam17, Adamts12, Adamts8, Adgra2, Aif1, Aldh3b1, Alox5ap, Ankrd1, Anln, Anxa1, Anxa2, Anxa3, Apaf1, Apobr, Apod, Arhgap11a,
Arhgap23, Arhgap25, Arhgdib, Arhgef39, Arid5a, Arl4c, Arl5c, Arl6ip1, Arpc1b, Arpc2, Arpc5, Ascl2, Asns, Aspm, Atad2, Atad5, Atp10a, Atp1b3, Atp6v1h, Atp7b, Atp8b1, Atp8b2, Aurka, Aurkb, B3gnt3,
B4galt5, Baalc, Bak1, Birc5, Brca1, Bst2, Bub1, Bub1b, C1qa, C1qb, C1qc, Cald1, Capg, Capn2, Capza1, Carhsp1, Casp8, Cavin3, Ccn2, Ccna2, Ccnb1, Cd109, Cd14, Cd248, Cd24a,
Cd34, Cd38, Cd44, Cd68, Cdc20, Cdc25b, Cdc25c, Cdc42se1, Cdc7, Cdca3, Cdca7l, Cdca8, Cdk1, Cdk2, Cdk6, Cdr2l, Cenpe, Cenpi, Cenpt, Cep192, Cep55, Cers5, Cfi, Cfl1, Cgas,
Chst1, Chst11, Chsy3, Cip2a, Ckap2, Ckap2l, Ckap4, Cks1b, Cks2, Clic1, Clspn, Clstn2, Cmtm3, Cnn3, Cnot6, Cntln, Col15a1, Col18a1, Col4a1, Col4a2, Col5a3, Col6a2, Coro1b, Cotl1, Cplx3,
Crtam, Csrp1, Ctsz, Cttn, Cyb561, Cybc1, Dab2, Dbn1, Dcbld2, Dchs1, Dck, Def6, Cit, Diaph3, Dio2, Dlgap5, Dnajb13, Dsn1, Dtl, E2f1, Ecscr, Ect2, Elf4, Elovl1, Emp1,
Emp3, Endod1, Ereg, Esco2, Espl1, Erf, Exoc1, Ezh2, Fads1, Fam111a, Fam167a, Fam91a1, Fancc, Fancd2, Fbn1, Fbxo5, FCGR1A, Fen1, Fermt3, Fes, Fignl1, Fmnl3, Foxm1, Fscn1, Fstl3,
Fxyd5, Galns, Galnt4, Gas2l3, Gdf6, Gen1, Gjd3, Gnai2, Gnb1, Gnb4, Gpr161, Gpr82, Gprc5b, Gpx1, Gpx7, Gtse1, Gusb, Haspin, Hcls1, Hdac1, Hells, Hivep3, Hmgb2, Hmmr, Hmox1,
Hormad2, Ier5, IFI27L2, Ifit2, Ifrd1, Igf2bp1, Igfbp7, Il2rg, Il34, Il4ra, Inhba, Inpp5d, Iqgap1, Iqgap2, Iqgap3, Irf7, Itga5, Itgam, Itpripl2, Jpt1, Jpt2, Elk3, Kctd11, Kctd17, Kif11,
Kif14, Kif18b, Kif20a, Kif20b, Mpp1, Kif22, Kif23, Kif2c, KIF4A, Klf8, Knl1, Knstrn, Kntc1, Lama4, Lamb1, Lamc1, Laptm5, Lgals3bp, Lgals9, Lima1, Lmnb1, Lpin2, Lpp, Lrrc63, Lxn, Ly6e,
Lyl1, Lyn, Macir, Maged2, Malt1, Mamdc2, Map1b, Map3k7cl, Marcksl1, Mastl, Mcam, Mcm10, Mcm6, Mcub, Me2, Melk, Meox1, Mest, Mical1, Milr1, Mis18bp1, Mki67, Mmp12, Mns1, Mov10,
Mrc1, Mroh8, Msn, Msr1, Mtfr2, Mtnr1b, Mxd3, Mxra7, Myef2, Myh10, Myl6, Myo7a, Myo9b, Myof, Nav1, Ncapg, Ncapg2, Ncaph, Ndc80, Necap2, Nek2, Nek6, Nfkbie, Nhp2, Nhsl2,
Niban2, Nid2, Nin, Nkx3-1, Myc, Nr5a2, Nsd2, Nts, Nuf2, Nusap1, Ostf1, P2ry6, Pabpc1, Parp9, Parpbp, Pbk, Pcdhgc3, Pclaf, Pcolce, Pcsk1, Pgm1, Phf19, Pi16, Piezo1, Pih1d2,
Pilra, Pimreg, Pkn2, Pkn3, Plat, Pld2, Plekhg2, Plekhh2, Plekho1, Plk1, Plk4, Plod3, Plpp1, Pls3, Ppp1r18, Ppp1r9b, Prc1, Prcp, Prelid1, Prex1, Prim1, Procr, Pros1, Prr11, Prrg3,
Cap1, Psat1, Psrc1, Ptafr, Ptbp1, Ptgfrn, Ptgs2, Ptpre, Pxdn, Pmp22, Rab15, Rab5c, Rab8a, Racgap1, Rad18, Rad52, Rasa3, Rasgrp4, Rassf5, Rbbp8, Rbl1, Rcan1, Rcc2, Reep4, Rhoc,
Rhod, Rigi, Rin1, Ripk3, Rnd3, Rnf213, Rpl3, Rps6ka1, Rps6ka3, Rrm1, Rrm2, Rsad2, Rsu1, S100a10, S100a11, S100a14, S100a6, Sack1d, Samd9l, Sbno2, Sdc3, Sdk1, Sec61a1, Selenon, Sema3f,
Septin11, Sfxn3, Sgo1, Sh3gl1, Shcbp1, Shisa5, Slbp, Slc10a3, Slc11a1, Slc15a3, Slc18a1, Slc1a4, Slc75a1, Slc7a5, Slc9a9, Smap1, Smarcd2, Smc2, Smc4, Spag5, Sparc, Spata6, Spc25, Spdl1, Sphk1,
Spidr, Sptlc2, Srgap1, Sri, Srsf9, Ssr2, Stat2, Sting1, Stk32c, Tacc3, Tagln2, Tead2, Tgfb1i1, Tgfbr2, Tgm7, Thbs1, Themis2, Thy1, Tkt, Tlcd3a, Tmem154, Tmem202, Tmem219, Tmem229b, Tmem255b,
Tmod3, Tmprss4, Tmsb10, Tnfaip8l1, Tnfrsf1a, Tonsl, Top2a, Topbp1, Lcp1, Tpm2, Tpm3, Tpm4, Tpx2, Tram2, Trappc14, Trim47, Trim59, Trip13, Troap, Trpv2, Ttk, Ttc9, Tubb3, Tyms, Ubash3b,
Uck2, Ulbp1, Upp1, Usp18, Vasn, Vcan, Vgf, Vim, Vsir, Wipf1, Rad51, Ywhah, Ywhaq, Ywhaz, Zfp57, Zgrf1

Gene set: GSE206779 1 V 3 ANGIOTENSIN II MOUSE
Study: GSE206779
